Gene list: CRCGN012_HEPG2_24H:K17
Species: Homo sapiens
Database: Harmonizome dataset Carcinogenome Chemical Perturbation Carcinogenicity Signatures
Description: a-1,2,3,4,5,6-hexachlorocyclohexane 2.52 um perturbation at 24 h in HEPG2 (Carcinogenome)
Set type: small molecule perturbation
Association: gene-small molecule perturbation associations by differential expression of gene following small molecule perturbation
Measurement: gene expression by L1000 assay

Increased expression (44):
NUDT9 HERC6 TIAM1 BACE2 MSRA RELB ADRB2 GSTZ1 SUV39H1 ABCC5 CHMP6 P4HTM UBQLN2 SQOR RPP38 NR1H2 E2F2 CYCS TAC4 AGL NOTCH1 LPAR2 PLSCR1 KCNK1 EPHB2
PLSCR3 PRKCH INPP4B CEBPD AKTIP PRKCQ VPS28 ANAPC15 LOC122526780 HOOK2 ISG15 CEP57 MLF1 PPARG MX1 NFKBIB SMIM40 STK10 EDEM1

Decreased expression (39):
- DNAJA3 (DnaJ heat shock protein family (Hsp40) member A3)
- LDHD (lactate dehydrogenase D)
- TARBP1 (tRNA guanosine 2 -O-methyltransferase TARBP1)
- PEG10 (paternally expressed 10)
- PKIG (cAMP-dependent protein kinase inhibitor gamma)
- MRPS2 (mitochondrial ribosomal protein S2)
- BLCAP (BLCAP apoptosis inducing factor)
- MEST (mesoderm specific transcript)
- HERPUD1 (homocysteine inducible ER protein with ubiquitin like domain 1)
- TMEM109 (transmembrane protein 109)
- IARS2 (isoleucyl-tRNA synthetase 2, mitochondrial)
- AURKB (aurora kinase B)
- CDC25B (cell division cycle 25B)
- GDF15 (growth differentiation factor 15)
- ADI1 (acireductone dioxygenase 1)
- CCNB2 (cyclin B2)
- CHMP4B (charged multivesicular body protein 4B)
- TP53BP2 (tumor protein p53 binding protein 2)
- CDKN1B (cyclin dependent kinase inhibitor 1B)
- STMN1 (stathmin 1)
- TLE1 (TLE family member 1, transcriptional corepressor)
- ZDHHC6 (zDHHC palmitoyltransferase 6)
- HMGCS1 (3-hydroxy-3-methylglutaryl-CoA synthase 1)
- SLC7A5 (solute carrier family 7 member 5)
- MAPK13 (mitogen-activated protein kinase 13)
- TM9SF3 (transmembrane 9 superfamily member 3)
- CDC20 (cell division cycle 20)
- CCNB1 (cyclin B1)
- HMG20B (high mobility group 20B)
- DNAJB6 (DnaJ heat shock protein family (Hsp40) member B6)
- NFKBIE (NFKB inhibitor epsilon)
- ZNF586 (zinc finger protein 586)
- PLK1 (polo like kinase 1)
- BBS10 (Bardet-Biedl syndrome 10)
- RRP12 (ribosomal RNA processing 12 homolog)
- TXNRD1 (thioredoxin reductase 1)
- BICC1 (BicC family RNA binding protein 1)
- LYPLA1 (lysophospholipase 1)
- RAP2A (RAP2A, member of RAS oncogene family)
